# Nevirapine_HepG2/C3A

Organism: Homo sapiens
Source: Harmonizome dataset Tahoe Therapeutics Tahoe 100M Perturbation Atlas
Set type: drug perturbation
Association: gene-drug perturbation associations by differential expression of gene following drug perturbation
Measurement: gene expression by RNA-seq

Nevirapine perturbation in HepG2/C3A cell line (Tahoe Therapeutics)

Increased expression (100):
FN1, FNDC3B, DOCK4, SAMD4A, PTTG1IP, PEG3, FBF1, LRMDA, NKD1, DST, EXT1, FAT1, MAML2, ROBO1, ABCA1, FMNL2, ITPR2, PTPRM, DCBLD2, RERE, PLIN2, PARD3, DLC1, SLC38A2, SNTB1,
FARP1, ATP1A4, RALGAPA2, GMDS, ATXN1, ITGAV, OSBPL10, LMCD1, SORL1, GPC6, SESTD1, MBNL2, ATP10A, NPAS2, ADGRG6, EHBP1, TBC1D8, TMEM123, ZBTB20, SCN9A, RNF213, CMIP, CDH2, ARHGAP12, RPS6KA3,
PICALM, ADAM9, HDAC4, FRMD5, ERO1A, ATP11A, PHF21A, ACSL4, SEPTIN9, LOC112694756, RUNX1, JUN, SBF2, TIAM2, TOP2A, PTK2, HSP90AB1, PLEC, PTPRK, IGF1R, CEMIP2, STK39, STK17A, SOD2, TNS3,
ARL6IP1, PTCHD4, KDM4C, AGO2, AHR, CRIM1, MAP4K4, USP9X, MTUS1, TPM4, TXNRD1, OSBPL3, PHF3, TANC1, HNRNPA2B1, DISC1, EML4, FHIP1A, KIF1B, LSM14A, CSGALNACT1, RAP1GAP2, CRY1, PAWR, RASGRF2

Decreased expression (100):
- IGF2 (insulin like growth factor 2)
- APOB (apolipoprotein B)
- ITGA2 (integrin subunit alpha 2)
- MT2A (metallothionein 2A)
- SERPINA1 (serpin family A member 1)
- RPS6 (ribosomal protein S6)
- RPL37A (ribosomal protein L37a)
- IGFBP1 (insulin like growth factor binding protein 1)
- RPS12 (ribosomal protein S12)
- RPL11 (ribosomal protein L11)
- TPT1 (tumor protein, translationally-controlled 1)
- RPS8 (ribosomal protein S8)
- RPL26 (ribosomal protein L26)
- PLCB1 (phospholipase C beta 1)
- RPL9 (ribosomal protein L9)
- C3 (complement C3)
- RPS19 (ribosomal protein S19)
- HSP90B1 (heat shock protein 90 beta family member 1)
- RPLP1 (ribosomal protein lateral stalk subunit P1)
- RPL5 (ribosomal protein L5)
- RPS24 (ribosomal protein S24)
- RPS27A (ribosomal protein S27a)
- RPS29 (ribosomal protein S29)
- RPL7 (ribosomal protein L7)
- RPL31 (ribosomal protein L31)
- RPS3 (ribosomal protein S3)
- RPL19 (ribosomal protein L19)
- FTL (ferritin light chain)
- RPS2 (ribosomal protein S2)
- RPS17 (ribosomal protein S17)
- CCL20 (C-C motif chemokine ligand 20)
- RPL17-C18orf32 (RPL17-C18orf32 readthrough)
- RPS13 (ribosomal protein S13)
- RPL38 (ribosomal protein L38)
- NAP1L1 (nucleosome assembly protein 1 like 1)
- SVIL (supervillin)
- RPL12 (ribosomal protein L12)
- RPLP2 (ribosomal protein lateral stalk subunit P2)
- RPS16 (ribosomal protein S16)
- RPS21 (ribosomal protein S21)
- RPL36 (ribosomal protein L36)
- RPL30 (ribosomal protein L30)
- GPC3 (glypican 3)
- RPL10A (ribosomal protein L10a)
- RPL23 (ribosomal protein L23)
- RPS10 (ribosomal protein S10)
- SET (SET nuclear proto-oncogene)
- DHRS2 (dehydrogenase/reductase 2)
- RPL37 (ribosomal protein L37)
- NACA (nascent polypeptide associated complex subunit alpha)
- DNAJC1 (DnaJ heat shock protein family (Hsp40) member C1)
- NPM1 (nucleophosmin 1)
- RPL34 (ribosomal protein L34)
- HSP90AA1 (heat shock protein 90 alpha family class A member 1)
- TMSB10 (thymosin beta 10)
- RPL7A (ribosomal protein L7a)
- B2M (beta-2-microglobulin)
- PABPC1 (poly(A) binding protein cytoplasmic 1)
- ELF2 (E74 like ETS transcription factor 2)
- UBXN4 (UBX domain protein 4)
- RPL13A (ribosomal protein L13a)
- TNFSF14 (TNF superfamily member 14)
- TRIM26 (tripartite motif containing 26)
- EIF3A (eukaryotic translation initiation factor 3 subunit A)
- PRP4K (pre-mRNA processing factor kinase PRP4K)
- LCN2 (lipocalin 2)
- GAPDH (glyceraldehyde-3-phosphate dehydrogenase)
- GOLGA4 (golgin A4)
- APOE (apolipoprotein E)
- APOA2 (apolipoprotein A2)
- RPS25 (ribosomal protein S25)
- TAF1D (TATA-box binding protein associated factor, RNA polymerase I subunit D)
- PAPOLA (poly(A) polymerase alpha)
- TIMP1 (TIMP metallopeptidase inhibitor 1)
- RRBP1 (ribosome binding protein 1)
- SRSF11 (serine and arginine rich splicing factor 11)
- JAK1 (Janus kinase 1)
- EIF5B (eukaryotic translation initiation factor 5B)
- NCKAP1 (NCK associated protein 1)
- AKAP12 (A-kinase anchoring protein 12)
- MAP1LC3B (microtubule associated protein 1 light chain 3 beta)
- EIF1 (eukaryotic translation initiation factor 1)
- SERINC1 (serine incorporator 1)
- RPL21 (ribosomal protein L21)
- DHRS3 (dehydrogenase/reductase 3)
- TNFAIP3 (TNF alpha induced protein 3)
- RSRC2 (arginine and serine rich coiled-coil 2)
- MATR3 (matrin 3)
- RPS14 (ribosomal protein S14)
- RPS15 (ribosomal protein S15)
- PRPF40A (pre-mRNA processing factor 40A)
- ATF4 (activating transcription factor 4)
- RPL35A (ribosomal protein L35a)
- ACSL5 (acyl-CoA synthetase long chain family member 5)
- RPL4 (ribosomal protein L4)
- EIF4G2 (eukaryotic translation initiation factor 4 gamma 2)
- MLLT10 (MLLT10 histone lysine methyltransferase DOT1L cofactor)
- PTMA (prothymosin alpha)
- CALM2 (calmodulin 2)
- AMBP (alpha-1-microglobulin/bikunin precursor)
